Organism: Homo sapiens
Source: Enrichr library RNAseq Automatic GEO Signatures Human
Set type: genes differentially expressed between conditions of a GEO RNA-seq study

Up-regulated or higher (250):
ACVR2B, ADAMTS1, ADAMTS2, ADAMTS3, AMOTL1, ANLN, ANO6, AREL1, ARHGDIA, ARL4C, ARL6IP1, ARPC1A, ASF1B, AURKB, BCL2L12, BEND4, BEX1, BIRC5, BMP7, BNIP2, BRI3BP, BSG, BTBD1, BZW1, C8orf33,
CAMSAP1, CBL, CCDC86, CCNA2, CCNB1, CD24, CD248, CDC20, CDC73, CDCA7, CDCA7L, CDH11, CDK16, CDKN3, CENPN, CEP41, CHEK1, CHMP7, CIP2A, CKS1B, CMC2, CMTM6, CMTM7, CNIH1, CNTFR,
CNTNAP2, COA7, COPS8, CORO2A, CPNE3, CRB2, CRKL, CRTAP, CTSB, CTSC, CYB5B, DDI2, DDX21, DHCR24, DHX57, DIXDC1, DLGAP5, DNA2, DNAJC8, DSCC1, EGR1, EI24, EIF2S2, EIF3L, EIF4EBP2,
ENC1, EPAS1, ERGIC2, ERLIN1, ERLIN2, ESCO2, ESPL1, EXT2, FAM168B, FANCI, FARP1, FBLN1, FKBP5, FLNC, FNDC3A, FSCN1, FYTTD1, GABRB3, GET1, GFRA2, GINS1, GJC1, GMNN, GOT2, GRB2,
GRIK3, GTF2H3, H2AX, H2AZ1, HACD3, HDIP1, HMGB1, HMGB2, HMGCS1, HMGN1, HMGN2, HMMR, IGDCC3, IGFBP4, IMPDH1, IP6K1, JPT1, JPT2, KAT6A, KCNK3, KCTD10, KCTD12, KCTD9, KIF11, LAMTOR5,
LEF1, LEPROT, LIN28B, LMNB1, LMNB2, LMO3, LYL1, MACROH2A1, MAP2K1, MCL1, MDC1, MDK, MDM2, MED20, MFGE8, MIEN1, MMP24, MRFAP1, MRFAP1L1, MRPL9, MSH2, MTPN, MYBL2, MYCBP, MYO5A,
NAP1L4, NDUFA8, NDUFB6, NEURL1B, NUP153, OBI1, OLFM1, PCLAF, PCNA, PDE3B, PDGFRB, PGAM1, PGF, PLXND1, PPP6C, PRC1, PRKACA, PROSER1, PSMB3, PSMD1, PSMD11, PTGFRN, PTTG1, QDPR, QPRT,
RAB30, RAB35, RAB8B, RACGAP1, RASL10B, RASSF3, RBM15B, RC3H2, RCOR1, RFC5, RGS16, RHOQ, RIC8A, RPA3, RPS6KB1, RTN4, SCARA3, SCCPDH, SDE2, SELENOH, SEPHS1, SEPTIN3, SFRP1, SFXN4, SKP2,
SLC12A2, SLC2A4RG, SLC7A5, SLCO4A1, SMC2, SMC4, SOCS7, SOX11, SPRTN, SRGAP2, SRPRA, STX6, SUN2, SYPL1, SYS1, TACC1, TAGLN2, TCF3, TEAD2, TEX15, TMEM106C, TMEM109, TMEM119, TMEM97, TMOD3,
TMPO, TOP2A, TP53I11, TRAF4, TRAM2, TSR1, TTC8, TUBA1B, TUBB2B, TUBB3, TUBB4B, UBE2C, USP28, UTP18, VANGL2, VBP1, VOPP1, WAC, WSB2, YKT6, YWHAB, YWHAG, ZDHHC6, ZMAT2, ZNF395

Down-regulated or lower (250):
ABCA3, AC010980.2, AC138969.4, ACTA2, ADAMTS17, ADAMTS19, AFAP1, AKAP8L, AL589743.1, ALG13, AMY2B, APBA1, ARHGAP36, ARHGDIG, ARMCX7P, ASIC1, ASTN2, ATG16L2, ATP1A1, ATP2C1, ATP6V0A1, BTG1, C7, CACNA1B, CACNA2D2,
CACNA2D3, CADPS, CALCOCO1, CARMIL1, CARMIL3, CBFA2T2, CCDC78, CCDC80, CDH18, CDK5R2, CDK5RAP3, CDKAL1, CEACAM19, CGREF1, CHAC1, CHD2, CHGA, CHGB, CHODL, CHRNA7, CHST2, CIRBP, CLIP3, CNTN1, COQ8A,
CPT1B, CUL7, CXCR4, DCLK2, DCN, DCX, DDIT4, DKK1, DLG2, DMXL2, DNAAF9, DPP7, DUSP3, DYRK1B, EEF1A2, EEF2, EIF4A2, EIF4B, EML5, EML6, EPHX2, ERAP1, EVI5L, FAM219B, FAM234A,
FBXO10, FBXW8, FKBP10, FLRT3, FN1, FRMD4B, G6PC3, GAA, GAB2, GAP43, GBF1, GDAP1L1, GDI1, GJD2, GLCE, GPR155, GRIA4, H2AC6, H2BC18, H2BC21, H2BC5, HAGHL, HAND2, HELZ2, HERPUD1,
HEXD, HOOK2, HRK, HS6ST3, ICA1, IGFBP5, IRF6, ITPR1, KCNJ8, KCNMA1, KCNT1, KDM3A, KDM4B, KDM5B, KDM6B, KIF5A, LAMA4, LAMB1, LETMD1, LIMCH1, LRRTM2, LSAMP, MAB21L2, MAML3, MAP7,
MAPK8IP3, MAPT, MAST1, MCF2L, MFSD6, MINAR1, MMP2, MOAP1, MTA1, MTSS1, MXD4, NBR1, NCAM1, NCAM2, NEBL, NECTIN1, NFKB2, NOP53, NOVA2, NPDC1, NPIPA1, NR2F1, NRP1, NRXN1, NSUN5P1,
NT5E, NTRK1, NUDT16, OGT, OPRM1, PAQR6, PCDH10, PCDH17, PCK2, PDCD4, PDIA2, PEX6, PGAM2, PHKA2, PIK3R2, PKD1, PKD1P1, PLCB4, PLCD4, PLXNA1, PLXNA3, PMP22, PNPO, POLM, PPM1L,
PRAF2, PRIMA1, PRLHR, PRPH, PRUNE2, PTPRN2, PTPRS, PTPRU, PYCR1, QTRT1, RAB5B, RALGDS, RANBP17, RBM20, RELB, RELN, RGS4, RNASET2, ROBO2, RPL12, RPL3, RPS15A, RPS6KL1, RUFY3, SCG5,
SCRT1, SERINC5, SERTM2, SETD1B, SEZ6L, SHC1, SHD, SLC25A6, SLC27A6, SLC6A17, SLC6A2, SLC75A1, SNHG32, SORCS1, SPOCK1, SPOCK3, SQSTM1, SREBF2, SSTR2, STMN2, SYP, TACC2, TAGLN, TBC1D3C, TERF2IP,
THSD7A, TM7SF2, TMEM108, TMEM129, TMEM175, TMEM259, TP53INP1, TRIB1, TRIM4, TRIM67, TSC22D3, TSPYL2, UAP1L1, UBE2H, UBE2QL1, ULK1, UNC13B, UNC79, VAMP2, VLDLR, VSTM2A, ZNF33B, ZNF581, ZNFX1, ZSWIM8

Gene list: Elf4 Mir-124 Undifferentiated State GSE125772 1
Study: GSE125772
